# orlistat

Organism: Homo sapiens
Source: DSigDB
Evidence: expression signature from Connectivity Map microarrays

Down in MCF7 cells (6):
- ACTB (actin beta)
- CLDN3 (claudin 3)
- EIF5A (eukaryotic translation initiation factor 5A)
- ENO1 (enolase 1)
- GAPDH (glyceraldehyde-3-phosphate dehydrogenase)
- PPIF (peptidylprolyl isomerase F)

Up in PC3 cells (4):
- INSIG1 (insulin induced gene 1)
- LOC100505915 (uncharacterized LOC100505915)
- RCC1 (regulator of chromosome condensation 1)
- SCD5 (stearoyl-CoA desaturase 5)
